# BRD-K21433749

Organism: Homo sapiens
Source: Harmonizome dataset LINCS L1000 CMAP Chemical Perturbation Consensus Signatures
Set type: small molecule perturbation
Association: gene-small molecule associations by differential expression of gene following small molecule perturbation
Measurement: gene expression by L1000 assay

Increased expression (170):
PRKAG2, UCHL3, HPCAL1, IL36R, SSBP2, RGS10, KPNA4, HSPE1, OAT, DSTN, ITGB6, SERP1, SH3BGR, FKBP1A, MLF1, GLRX, PGF, SH2B3, ST3GAL5, CYBRD1, CYB5A, PRNP, RPE, CHKA, MORC4,
SH3TC1, CPVL, AK2, ULBP2, AHSA1, CHRNA3, HDAC2, SNAI1, MEF2A, TCEAL9, CD164, ABHD6, BID, GRPEL1, MYO1B, SNX3, PRELID3B, PRSS3, PDE6D, FHL1, RIOX2, SELENOW, SLC35A3, NUMB, PDK4,
JAKMIP2, KCTD5, CNN3, PRPF18, RRAS, HSP90AA1, BET1L, YME1L1, SCPEP1, UBASH3A, DYRK3, CCL14, SLC6A15, CHMP5, HERPUD1, PCBP3, DGUOK, GLUD2, MRPL18, ITGB1, HSPH1, DEF8, ZC3H15, SLN, CD52,
GLIPR1, ECHDC1, ARHGAP12, INPP1, NUDT11, LDAF1, FABP5, AKT3, HEBP2, CYP46A1, UPP1, WWTR1, GALNT3, VIM, MAP3K13, GUK1, APBB1IP, F2RL1, ROBO3, RPS6KA3, ARL1, OPN3, DDIT4, CRYZ, CAV1,
CD300A, OSTF1, ELL2, UXS1, KCNG1, SERHL2, ARHGAP29, NMB, IDH3A, DNAJB4, CHORDC1, CGGBP1, FLNB, EML4, RGS19, FABP7, WDR12, IFRD1, HPCAL4, KRT34, SGCE, POPDC3, SPAG9, DHCR7, PFKFB2,
LY6H, EDEM3, GIT2, ACP1, PLK3, PDE11A, PPP2R5B, TMEM230, CD59, CACYBP, TGFB2, ACTR2, COTL1, NOLC1, TPP2, CEBPB, DNAJB9, FN1, TIMP3, PLA2G5, MAP3K2, CALR, AZIN1, BAG3, RAB31,
SNAP23, MAP2K1, INSIG2, SRGN, NFKBIE, N4BP2L1, TRIM46, RSU1, BZW2, MCFD2, ZNRD2, FEV, HACD3, NFIL3, IDI1, SCG5, HSPA6, GRK5, PFDN2, ATP6V1C1

Decreased expression (289):
CTCF QRICH1 SETD1B DDB2 MDC1 SNRNP35 USP22 DHX30 ESR1 WDR6 DAG1 BRD8 KBTBD4 PHIP MCM3 WDR82 MEPCE GTSE1 NDST2 FOXM1 PATZ1 MAML1 NDUFS6 MXRA5 KEAP1
CREBBP YJU2 ZNF592 RBM10 AKAP8 ZNF672 DEPDC5 CDK12 FAHD2A C14orf93 ZBTB14 CHTOP BICRAL PRDM10 SLC6A2 CHD8 GON4L TXLNA HCFC1 SYNRG CPSF4 YTHDF2 PI4KB TMEM176B HOXA10
KAT7 NDC80 POLD3 HMGXB4 ANP32B KBTBD2 LANCL2 NFYC TRIM21 CCNF CDCA8 KHDRBS1 PARP2 BPTF TBC1D2B ARHGAP11A YLPM1 HMGN3 CENPF DYRK1A HPS6 MSL1 CEP192 NFRKB DSTYK
GOLGA1 TROAP ATF5 GNB5 RABGGTA C1R CPSF6 ZMYM3 TMEM176A KIFBP EXOSC10 ECPAS GGNBP2 BCOR HERC2 HNRNPUL1 ZNF764 POU2F1 FEN1 JADE1 S100PBP APOL1 TRIM68 RBM6 ICE1
HNRNPA1 DHX8 INTS5 SRRT INPP5B HNRNPM SLC61A1 PTPN2 MSH6 BAZ2B ZFP64 PRKAR2A ACTR8 SLCO1A2 E2F3 SUGP1 MMP2 DNAJB12 AFG3L2 KLHL22 DROSHA ZSCAN9 APOL2 C2 ZHX2
ZNF587 TRIM58 NSD1 FAF2 RBMX HARS2 DCAF1 ZNF24 LCMT2 RNF220 ZBED5 WT1 BRD7 DALRD3 SFPQ PSTPIP2 SEC24C TMEM87A TSBP1 NCKIPSD KIF15 MPHOSPH9 BCL2L14 MBD1 ZNF268
ISLR C2CD5 AURKA SNRNP200 DCUN1D1 ZNF174 PRDM4 DCP1A ARNT CDKN1B CYLC2 PNISR SNW1 CENPC ZNF318 CFB RTF1 UBQLN3 REST RBM22 TMUB2 CCL8 TNIP3 TMEM39B RPRD2
SCAF8 GSTK1 SRSF11 NUMA1 DDX23 PSG1 GOLGA8A SAYSD1 MAN2C1 CCL4 ATP9A NECTIN2 NISCH FNBP4 CSTF2T DGCR8 KDM3B RBM15 ZNF180 ARFGEF1 ADAR APOL6 BTG2 ACP2 ELAC2
C6orf62 ARAF DDX54 WDR13 GINS3 FGF4 PARP1 RREB1 B3GALT4 SETD2 SUZ12 ZBTB17 ASF1B MCM7 SP2 SUV39H1 CRTC3 GDF3 POLR3B IP6K1 VPS52 PLA2G2D ZNF142 SRSF4 FOXJ2
ZCCHC24 KAT6B PRRC2A LPGAT1 UQCRB NXF3 P2RY6 PGAP2 WIPF2 UBE2Z SUGP2 CTDP1 ACIN1 MRPS27 KMT2A NUP50 SPAG5 SRSF6 COL1A1 TIMELESS COIL SMARCD1 TOPBP1 RABEP2 RRM1
DHX16 LMNB1 EOGT ZKSCAN4 RMND5B TRPV1 ZNF184 ZNF443 AKAP10 KIFC1 RAB26 WBP11 NAP1L4 ALMS1 PIAS4 ACTR1A LAMB2 CCR5 REEP4 PMF1 SRSF5 CCNL2 CDC5L RESF1 SF3A3
PIK3CB AZF1 MAT2A CBX3 ARL6IP4 TRIM33 GMEB2 PHTF1 CNOT6 TENT4A CELSR2 C6orf47 FBXO21 LIG1
